Gene list: CPC006 PL21 6H-BRD-K94325918-10.0
Species: Homo sapiens
Database: Enrichr library LINCS L1000 Chem Pert
Set type: genes differentially expressed after treatment with a drug or compound
Resource: https://clue.io/

Up-regulated or higher (140):
POLR3F, L1TD1, LAP3, SQLE, BDH2, PLSCR2, SRPK3, CRCP, HELLS, NR0B2, MYLK, SLC27A3, GPC1, PODXL, ANGPTL2, PLSCR4, EMC7, RNH1, CORO1A, SMYD3, HNF4G, CARMIL1, CLDN7, KLHL21, SNAPC3,
CASP1, FCER1G, FAM149B1, ALX3, RFPL2, GYG2, CNMD, CDK12, CLEC16A, ABCD3, ERC2, FOSL1, SRC, HNRNPAB, APOO, ARHGAP15, RPL31, AKR1B1, ALDOB, ASRGL1, ATP2A3, EN1, SLC29A1, PLS3, IFNA2,
CDH3, DMAC2L, ZXDB, UTP25, RPL18, DRD2, ANO10, UBE2C, BCR, CNTN1, SLC22A5, SPPL2B, PRC1, CDHR1, ESR1, DNAH9, AQP1, SLC38A7, AMZ2, SLC3A2, SOD2, SRGN, CHMP1B, HEG1, GDI2,
MNAT1, ERLIN1, ADAMTSL3, SIKE1, ASGR2, BTG3, TOMM70, ALOX12, NUP93, SSBP2, PLP1, UTP14A, ARHGAP35, ISOC1, PLOD2, CEP135, PRKAG2, AP2S1, L1CAM, PLTP, BCKDK, GLRX3, RIMS2, ATP2B1, SLC22A1,
ADCY2, SPN, APEH, BICD2, GMPPA, ATP1B2, NOS3, PLXDC1, BCL10, ANP32A, PTK2B, SNHG20, FRS3, CCL25, SH3BP5, RNASEH2A, C5, APOC4, AQP8, CZIB, KIF5C, CCR9, DLEC1, ADH5, CCND3,
ATP6V1E1, AURKA, ZXDC, SLC30A10, CNPY2, RFX1, JPT2, BNC2, PLXNA1, MAIP1, ATF1, ARHGAP33, SSTR3, HNRNPH3, AMT

Down-regulated or lower (64):
- KCNQ1 (potassium voltage-gated channel subfamily Q member 1)
- ASB4 (ankyrin repeat and SOCS box containing 4)
- ZRSR2 (zinc finger CCCH-type, RNA binding motif and serine/arginine rich 2)
- COPS8 (COP9 signalosome subunit 8)
- ACO2 (aconitase 2)
- PSORS1C2 (psoriasis susceptibility 1 candidate 2)
- ANK2 (ankyrin 2)
- SMNDC1 (survival motor neuron domain containing 1)
- GUF1 (GTP binding elongation factor GUF1)
- CALM1 (calmodulin 1)
- OR10J1 (olfactory receptor family 10 subfamily J member 1)
- COPS7B (COP9 signalosome subunit 7B)
- ITGB4 (integrin subunit beta 4)
- FBXO24 (F-box protein 24)
- ZNRF4 (zinc and ring finger 4)
- MOCS2 (molybdenum cofactor synthesis 2)
- LARP1 (La ribonucleoprotein 1, translational regulator)
- CCDC59 (coiled-coil domain containing 59)
- QTGAL (queuosine-tRNA galactosyltransferase)
- FGFR4 (fibroblast growth factor receptor 4)
- IL16 (interleukin 16)
- HTR5A (5-hydroxytryptamine receptor 5A)
- GBE1 (1,4-alpha-glucan branching enzyme 1)
- CLCNKB (chloride voltage-gated channel Kb)
- IGHM (immunoglobulin heavy constant mu)
- APOOL (apolipoprotein O like)
- BAG3 (BAG cochaperone 3)
- ETF1 (eukaryotic translation termination factor 1)
- ICAM2 (intercellular adhesion molecule 2)
- OPRM1 (opioid receptor mu 1)
- CAPN9 (calpain 9)
- ADRA1A (adrenoceptor alpha 1A)
- ZNF83 (zinc finger protein 83)
- NR5A2 (nuclear receptor subfamily 5 group A member 2)
- CPOX (coproporphyrinogen oxidase)
- TM4SF1 (transmembrane 4 L six family member 1)
- ITPKA (inositol-trisphosphate 3-kinase A)
- ASPN (asporin)
- MTERF3 (mitochondrial transcription termination factor 3)
- AHCYL2 (adenosylhomocysteinase like 2)
- PIK3R3 (phosphoinositide-3-kinase regulatory subunit 3)
- ZNF821 (zinc finger protein 821)
- ARL6IP4 (ARF like GTPase 6 interacting protein 4)
- PRAMEF11 (PRAME family member 11)
- CALU (calumenin)
- DCAF11 (DDB1 and CUL4 associated factor 11)
- COL4A3 (collagen type IV alpha 3 chain)
- KBTBD11 (kelch repeat and BTB domain containing 11)
- TOR1AIP1 (torsin 1A interacting protein 1)
- NOX4 (NADPH oxidase 4)
- NPHP4 (nephrocystin 4)
- SHTN1 (shootin 1)
- PTMA (prothymosin alpha)
- ZZEF1 (zinc finger ZZ-type and EF-hand domain containing 1)
- RASGRF1 (Ras protein specific guanine nucleotide releasing factor 1)
- GJB5 (gap junction protein beta 5)
- ATP2A3 (ATPase sarcoplasmic/endoplasmic reticulum Ca2+ transporting 3)
- CADM4 (cell adhesion molecule 4)
- PARD3 (par-3 family cell polarity regulator)
- ZZZ3 (zinc finger ZZ-type containing 3)
- AKAP13 (A-kinase anchoring protein 13)
- PRCP (prolylcarboxypeptidase)
- CD80 (CD80 molecule)
- G6PC2 (glucose-6-phosphatase catalytic subunit 2)
